STK33
Homo sapiens, Harmonizome dataset LINCS L1000 CMAP CRISPR Knockout Consensus Signatures

serine/threonine kinase 33.  (NCBI Entrez Gene Database, 65975)

Link: https://ncbi.nlm.nih.gov/gene/65975
Set type: gene perturbation
Association: gene-gene associations by differential expression of gene A following perturbation of gene B
Measurement: gene expression by L1000 assay

Increased expression (250):
SLPI PCNA S100A2 S100A8 LTF CSTA ADAM10 LTA4H HACD3 DMTF1 KDM5D KRT13 KRT17 KRT23 KRT14 EIF1AY TMEM230 SORL1 CXADR S100A9 KRT7 CA2 PDE4B TRAM1 CANX
KRT5 PXDN KRT6A SLC1A3 S100A7 EXOC5 AZIN1 MNAT1 ALDH5A1 ME2 PSMD10 OGT SPRR3 TNFSF10 SRSF1 FERMT1 RBBP4 SET RARRES1 CDK14 MPO PREPL HEATR1 SEL1L3 UPK1B
CHST15 TBL1XR1 SCGB1D2 XPO7 KLK10 CAPRIN1 UBR5 ABLIM1 ZBTB35 ATP6V1C1 DDX3Y PJA2 ELP1 NHERF1 NPM1 GLUL IPO7 EIF4B NCK1 CCL14 AZU1 SLC2A5 SCGB2A2 B3GNT2 SPRR1B
USP34 GLTP TFDP1 FNDC3B SCAMP1 CYBB OXTR HMGCS1 SCNN1A AK4 ANOS1 ALDH3B2 ZMYND11 CLDND1 KLF6 ABHD17B LAIR1 OLR1 GSAP MINDY2 CP DPP8 MUC16 CYP4F3 OPN3
COL11A1 ITGA6 TAF9B MZB1 YIPF5 ANP32A CXCL9 SLC27A2 RCN2 CXCL10 UBE2J1 TNS3 AGPS KRT15 PERP RBM39 INPP4A CAPN7 GALNT14 MREG PRNP KRT6B GABRP DNTT ANXA3
USP9Y BAALC UBA6 NUDT21 ELANE RIDA SCD GCA SNHG14 NIPBL DNAJC6 MATR3 OGA ATRX PAPSS1 TNFAIP2 STK10 KLK5 NPL FABP7 TNFSF4 SLC6A14 LMAN1 DCUN1D4 PDE8B
RAB25 HIPK3 MME SECISBP2 BHLHE41 ZFC3H1 EIF2S3 GRAMD2B TLR4 ZNF107 CRNKL1 FZD7 IVNS1ABP ACOT13 S100A12 E2F5 HP BBOX1 WWC1 DNAJC10 TMOD3 SLC25A37 PRDX1 RAB1A KYNU
SENP7 ZNF204P DCTN4 DSP B4GALT1 CAMK2N1 PLAUR FZD3 DKK1 PPP4R3A TRIM29 ANXA2P2 CHIT1 PMP2 RPL14 SLC15A2 SULF1 EDEM1 IER3IP1 SCGB2A1 PTBP3 GNAQ CNOT6 EIF4G1 GPR87
ZFAND5 EML4 NFYA DLG1 CLNS1A NEBL SCGB1A1 EYA2 AKR1B10 ACOX1 PTPRZ1 COMMD10 GNAS TXN LRP4 CLDN8 SERPINB3 DMXL2 CLDN10 GNA13 SEC14L1 ACTR2 UBXN7 NPR3 UCHL1
MAP3K1 DAPK1 RABEP1 SNX5 EAF2 BPGM UXT PRKCA GAL DNAJA1 NELL2 DUSP2 TCF4 TFAP2C YWHAZ MCM2 EIF3E PURA TP63 CENPE SIPA1L1 DEFB1 ECPAS SPIN1 PI3

Decreased expression (250):
RTN2 ISG15 TGFBI DLK1 NIBAN1 MT1E LGALS1 CXCL14 TMEM158 GNG11 LSM5 MMP3 CTNNAL1 RAMP1 SRGN RNASE1 TFF3 IGFBP2 ANPEP REG1A COL14A1 AREG CDC20 COL6A3 PLIN2
TPPP3 CDKN2C NUPR1 TSPAN8 DES MX1 SRPX TSPAN4 SPON2 EFNB2 PLVAP SLC7A5 PCP4 GALC IFI6 IGFBP5 HSPA1A CST3 COL15A1 MMP1 CLEC3B REG1B CHN2 IL1R1 VWF
SCG5 CHAC1 NSDHL PLA2G2A ADGRL4 IFIT1 LDB3 PDZRN3 MX2 FBLN1 QSOX1 HOXB6 TFPI2 DCN COL6A2 TSPYL5 HEPH ECM1 PGAM1 TGFB1I1 TFF1 MT1G NPY UPP1 MT1F
ADGRF5 MAOA QPRT CLEC10A GDF15 FILIP1L LUM MT1M GEM ACKR1 CD320 PID1 MT1HL1 CNN1 CKM GPR183 AQP1 PDLIM4 SERPINB6 AHR MAF SFRP1 OLFM4 RNF128 ANGPTL2
CEACAM6 IGFBP4 AZGP1 CACNA2D2 NEFH ACP3 AKR7A2 ACTA1 CD93 C1orf54 DDX60 IGFBP6 REG3A DPP4 COX7A1 NDUFB8 CARD10 GREM1 PPP2R3C TES OAS1 FXYD1 FRZB CLDN5 SLC35D2
APOLD1 MIR22HG ICAM2 TIMM17B ANK2 NID1 EPS8 P3H2 FSTL1 SEMA4C SCO2 DEFA5 TMSB15A LGALS13 GMPR MXRA7 LTBP4 PLXNB2 CYP2B6 SAMSN1 SIDT2 RGS16 F2RL1 SLN ABCA8
TNNC2 SHOX2 TBX3 PXDC1 IFI35 EMP3 RGS3 HSPG2 TRAPPC2L TSPAN12 ACKR3 CDC34 DUSP3 ELOVL1 ENO3 EMC9 PDLIM1 TST XIC MDK SPARCL1 ACTG2 SLC6A8 FABP1 IFI44
KCNE4 TMBIM1 IFITM1 BIRC2 EIF4E2 DNAJC15 NNMT COL2A1 SPINK4 PLN PROCR WDR45 PDE4A GULP1 PENK SMC1A HTATIP2 SST MZT2A TPCN1 IRF9 CYB5R3 HIC2 MAZ PRSS3
IRF7 RNPS1 FKBP1B CPVL ADRA2A CREM MB MANSC1 UROD PLEKHM1 CCNB1 TUBB2A UQCR11 PDGFRL ARHGAP6 MT1H VEGFA H2AX RANGAP1 EGR3 CDCP1 EPHX1 TNNI2 PUDP ZNF593
CANT1 BRD4 GCNT3 ETFB PDE2A CCL2 MPRIP MGAT2 COXFA4 ATP5ME TIMP1 PLA1A RFTN1 NMU PKM VIL1 MRPL23 CD1C RCAN2 SMTN TRIM8 RNF167 AOC1 CHFR SFXN3
